Organism: Homo sapiens
Source: CM4AI KOLF21J CRISPRi Gene Perturbation Atlas, Harmonizome

Up-regulated genes (221):
A3GALT2, ABCG5, ACER1, ACSL5, ACTL10, ACVRL1, ADAT3, AIFM3, AKAP14, ANKRD22, AP3S2, ARHGDIB, ARMS2, ARV1, AWAT1, B4GALNT3, BCL2L15, BCO1, BTBD19, C11orf91, C13orf46, C19orf67, C1orf146, C1QTNF9, C6orf118,
C9orf152, CALHM3, CASP4, CBLIF, CBLN2, CBX7, CCDC158, CCR8, CD48, CDC42EP5, CDKN2A, CENPM, CEP295NL, CERS3, CFAP61, CHCHD5, CIB2, CLEC1B, CMPK2, CNEP1R1, CNTNAP4, COL17A1, COLGALT1, COX7A1, CPSF4L,
CPZ, CRYBA1, CRYBB1, CRYGA, CSPG4, CTHRC1, CTU1, CX3CL1, DAO, DBH, DCAF7, DCLRE1B, DEFB108B, DHCR7, DHH, DHRS4, DHX33, DNAJC3, DNMT3B, DRC5, DYDC1, EBPL, ETFA, FAM9C, FANCC,
FCMR, FLACC1, FNDC9, FOXL1, FRS3, FSCN2, GAL3ST2, GATA2, GGT6, GIPC3, GLRA3, GPR137B, GPR68, GPRC5D, GREP1, GRK6, GSC2, H3-5, HAL, HAP1, HJV, HR, IFIT2, IHO1, IL10RA,
IL25, IL40, INHBB, IRGC, ITGB7, KCNE4, KCNS1, KLHL6, KLRF1, KY, LAMP3, LAMP5, LANCL3, LCN12, LCP1, LOC122526780, LOC124900192, LRRC56, LRTM3, LYPD6, MAP2K7, MAP3K19, MCMDC2, MICOS10, MROH5,
MSX2, MUCL3, NEIL1, NELL1, NHLRC3, NLRP10, NLRP6, NLRX1, NPIPA6, NPIPA8, NRROS, NTN3, NUDT4, ODAPH, OLFML1, OR56A3, OSGIN1, PAK1IP1, PANK1, PAPOLB, PARP11, PARP3, PATE1, PAX9, PGBDF,
POF1B, PRSS22, PSTPIP1, RAD21L1, RAG2, RAMAC, RIIAD1, RNF212B, ROPN1B, RPL3L, RUNDC3A, SAXO4, SCT, SEL1L2, SERPINA11, SERPINB7, SETSIP, SH2D7, SLC26A5, SLC36A3, SLC38A8, SLC39A4, SLC7A4, SMIM45, SMPD3,
SMYD1, SNRPD3, SOSTDC1, SPAG8, SPINT4, STEAP4, STYXL2, SULT6B1, SYNE1, TBC1D10C, TBC1D15, TCHH, TDRD10, TEX29, TIMM9, TMEM100, TMEM156, TMEM35B, TMEM41B, TMOD2, TREH, TRIB3, TRIM72, TRIM77, TTR,
TUBA3D, TUBA4B, USH1G, USP26, VEZT, WAS, WDR64, ZBTB16, ZBTB17, ZBTB18, ZFP64, ZNF25, ZNF285, ZNF492, ZNF507, ZNF547, ZNF596, ZNF618, ZNF623, ZNF99, ZWINT

Silenced gene: CGREF1
